Gene list: CPC006 HT29 6H-quinacrine dihydrochloride dihydrate-10.0
Species: Homo sapiens
Database: Enrichr library LINCS L1000 Chem Pert
Set type: genes differentially expressed after treatment with a drug or compound
Resource: https://clue.io/

Up-regulated or higher (95):
ABI2, ACSL5, ACTB, ADRA1A, ALDH1A3, ALDH3A2, ALDH4A1, ALPK1, ANKRD34C, ARHGAP32, ATP6V0A1, ATXN10, B9D2, BCKDK, BCL6, BTBD7, C2CD2L, CAPN10, CASP6, CCDC144A, CCDC59, CCL17, CD3E, CD40, CDC14A,
CEP72, CLEC7A, COL2A1, COLGALT2, DKFZP434A062, EIF5A, FCN1, GJB3, GPER1, HNRNPA3, ICAM2, IDH3G, IER3IP1, IFT81, IL16, IL22RA1, IL27RA, ISG20L2, ITGB5, ITPR1, JUN, KAZN, KCNJ16, KCNK1, KCNMA1,
KDM4A, KDM6A, KIF5C, KLHL20, KLHL26, KNL1, LAMA2, LAMP2, LILRB3, LMX1B, LPCAT4, NFIB, NOS2, NPTN, NPTX1, NR1H2, NR2E3, NR4A3, NRXN2, PATJ, PLS1, PMM2, PPFIBP2, PPIA, PRKCI,
PRPF18, PTMA, PVR, RAD50, ST8SIA3, SUV39H1, SYT12, TALDO1, TANC2, TCF12, THAP12, TSR3, UCP3, WASHC4, YIF1B, YME1L1, ZKSCAN4, ZNF132, ZNF329, ZNF407

Down-regulated or lower (114):
FAM153A, HNRNPM, COL9A2, L1TD1, ARPC2, CACNA1I, WDR26, ARHGAP25, HLTF, RFX5, CTSD, CENPM, GABRR2, ADCY2, PSMD10, DIP2C, GRB10, SH3BP5, FOXG1, CAMK1G, ENPP1, AMDHD2, HEBP1, DYNC2LI1, HSP90AB1,
ZNF586, REEP5, BCR, CACNA1A, NNT, PTK2B, ALX3, BFAR, ASMT, HADHA, AFF1, CUL9, KIF14, HDGFL3, PLSCR3, LRRC15, APOOL, CPSF1, PPAT, HFE, NUSAP1, COPS2, RAC2, SOX11, CLXN,
EGFR, FAM234B, CHN2, CARMIL1, CENPC, NRAS, ACTL7A, COL9A1, SMNDC1, DPY19L2P2, CHIC2, CEACAM5, PSPH, SLC25A14, CSTF2T, KRTAP9-9, PCM1, ATXN7L1, CHL1, NPRL2, ARID5B, AP1M2, HLA-B, GFPT1, URI1,
IGHM, CEP97, SESN1, SQOR, FAM149B1, IFNA2, ABCA6, CASKIN2, AURKA, ICAM1, COL6A1, HLF, MISP, CDC14B, DKC1, HOXD10, HERC4, MELK, HSPH1, MNAT1, LPGAT1, HINT1, HS3ST1, HDC, STAT5B,
CCR9, APEH, GPR161, CRYZ, EML3, DMAC2L, CHD3, FDFT1, TCERG1, HCG4B, HAND2, QTGAL, ATG3, L1CAM
